Organism: Homo sapiens
Source: CM4AI KOLF21J CRISPRi Gene Perturbation Atlas, Harmonizome

Up-regulated genes (256):
ABCC12, ABCG8, ACSBG2, ADA, ADAD2, ADAM7, AHCY, AIPL1, AJUBA, AKAP14, ALB, AMER1, ANKRD2, APC2, APOC4, APOD, APOL4, ARHGAP1, ASB10, ASB9, ASTL, ATP5MG, AWAT1, BEX4, BIN2,
BLACAT1, BPIFB1, BRAP, BRD3, BRICD5, BTBD16, C11orf87, C1D, C1orf232, C7orf33, C8G, CAMK2A, CAPSL, CARS2, CATSPERD, CCDC190, CCDC192, CCDC197, CCNH, CD79A, CDS1, CENPP, CEP104, CFAP20, CLCA1,
CLDN6, CLEC18C, CLIC1, CMTM5, CNDP1, COG1, COPZ2, CPA5, CX3CL1, CYP2C19, CYP3A4, DAB2IP, DDN, DDX24, DHRS9, DMRTA2, DYDC1, DYRK4, EGFL7, ELAC2, EOMES, EXD1, EXOSC8, EXTL1, FAM153A,
FBLN2, FBXO39, FGF21, FJX1, FNDC8, FOXJ3, G6PD, GAD2, GBP2, GCLC, GCOM1, GFI1B, GLYATL1B, GLYR1, GPBAR1, GPR142, GPR15LG, GPR180, GRAPL, GRIN2C, GRK4, GTF2H5, GYG2, H1-6, H2BC12,
H3-3B, HAO2, HLA-DMB, HLF, HORMAD2, HRH4, HS3ST6, HSD17B13, HTR4, IL16, ING5, IRGM, ITGB7, ITK, KANSL3, KAT2B, KCNA7, KCNAB2, KCNE2, KCNE4, KCNJ4, KHDC3L, KHK, KIAA1210, KIAA1755,
KLLN, L1TD1, LHB, LMO1, LOC124902694, LORICRIN, LRRC61, LRRC72, LY6H, LYPD5, MBD2, METTL15, METTL17, MORN5, MRLN, MRPS5, MSANTD1, MT1M, MTERF3, MUC6, MYO5B, NAPB, NDUFAF4, NDUFB9, NDUFV1,
NEK10, NFIX, NIPAL4, NIPSNAP3B, NPFFR1, NRP2, NT5DC4, NUDT18, NUPR1, NXF3, OAS2, OLFM4, OPHN1, OR10A4, OTC, OTOF, OTUB1, P2RY2, PANK3, PAX6, PDHA1, PEX14, PHOX2A, PLAGL2, PLGLB2,
PLIN4, PNMA6F, PNPLA8, POC1A, POSTN, POU4F1, PPEF2, PPIA, PPP2CA, PSG6, PSMA3, PSMA8, PSMG4, PTTG2, RAB7B, RAP1A, RASSF10, RIIAD1, RP1, RPA3, RSL24D1, S100B, S1PR5, SCNN1D, SDR16C5,
SDR42E2, SERPINH1, SETSIP, SFXN5, SHISA3, SIRPB2, SLC1A5, SLC22A11, SLC25A31, SLC2A5, SLC6A20, SLITRK6, SMARCA4, SMC1B, SMIM13, SMKR1, SOD2, SOSTDC1, SPINDOC, SPINK1, SRSF3, SSMEM1, ST6GALNAC2, ST8SIA4, STARD3NL,
STX8, SUMO1, SUSD3, SV2B, TAL2, TAS2R3, TATDN1, TCF23, TESPA1, THSD1, TIMD4, TLR3, TM7SF2, TM9SF3, TMEM275, TMEM89, TNIP3, TRPC7, U2SURP, UGP2, UPK1A, VAX2, VENTX, VPREB3, VSIG2,
VSTM2A, VWF, ZKSCAN1, ZNF257, ZNF521, ZNF583

Silenced gene: YTHDF3
